# Rucinol

Organism: Homo sapiens
Source: Enrichr library Proteomics Drug Atlas 2023
Set type: proteins whose abundance changes after treatment with a compound
Resource: https://www.nature.com/articles/s41587-022-01539-0

Up-regulated or higher (146):
- ABLIM2 (actin binding LIM protein family member 2)
- ACAP3 (ArfGAP with coiled-coil, ankyrin repeat and PH domains 3)
- ACVR1B (activin A receptor type 1B)
- ALG12 (ALG12 alpha-1,6-mannosyltransferase)
- APBB1 (amyloid beta precursor protein binding family B member 1)
- APOO (apolipoprotein O)
- ARAP2 (ArfGAP with RhoGAP domain, ankyrin repeat and PH domain 2)
- AREG (amphiregulin)
- ARID5B (AT-rich interaction domain 5B)
- ARMCX5 (armadillo repeat containing X-linked 5)
- ASB8 (ankyrin repeat and SOCS box containing 8)
- B3GALNT2 (beta-1,3-N-acetylgalactosaminyltransferase 2)
- BACE2 (beta-secretase 2)
- CAPRIN2 (caprin family member 2)
- CCDC112 (coiled-coil domain containing 112)
- CCDC9B (coiled-coil domain containing 9B)
- CCNY (cyclin Y)
- CEP128 (centrosomal protein 128)
- CHRNA5 (cholinergic receptor nicotinic alpha 5 subunit)
- CHSY1 (chondroitin sulfate synthase 1)
- COL2A1 (collagen type II alpha 1 chain)
- COL6A6 (collagen type VI alpha 6 chain)
- COPRS (coordinator of PRMT5 and differentiation stimulator)
- COQ5 (coenzyme Q5, methyltransferase)
- CROCC2 (ciliary rootlet coiled-coil, rootletin family member 2)
- CSGALNACT2 (chondroitin sulfate N-acetylgalactosaminyltransferase 2)
- CTDSP1 (CTD small phosphatase 1)
- DCAF12 (DDB1 and CUL4 associated factor 12)
- DDX60L (DExD/H-box 60 like)
- DGKE (diacylglycerol kinase epsilon)
- DIPK1B (divergent protein kinase domain 1B)
- DOCK10 (dedicator of cytokinesis 10)
- DOHH (deoxyhypusine hydroxylase)
- DOP1A (DOP1 leucine zipper like protein A)
- DROSHA (drosha ribonuclease III)
- DST (dystonin)
- EBAG9 (estrogen receptor binding site associated antigen 9)
- ENO1 (enolase 1)
- EOGT (EGF domain specific O-linked N-acetylglucosamine transferase)
- EWSR1 (EWS RNA binding protein 1)
- FADS3 (fatty acid desaturase 3)
- FIS1 (fission, mitochondrial 1)
- FZD7 (frizzled class receptor 7)
- GFOD1 (Gfo/Idh/MocA-like oxidoreductase domain containing 1)
- GFOD2 (Gfo/Idh/MocA-like oxidoreductase domain containing 2)
- GLB1L2 (galactosidase beta 1 like 2)
- GLMP (glycosylated lysosomal membrane protein)
- GPN2 (GPN-loop GTPase 2)
- GPR180 (G protein-coupled receptor 180)
- GTF2H2 (general transcription factor IIH subunit 2)
- HHEX (hematopoietically expressed homeobox)
- HKDC1 (hexokinase domain containing 1)
- HPX (hemopexin)
- HSBP1 (heat shock factor binding protein 1)
- HSCB (HscB mitochondrial iron-sulfur cluster cochaperone)
- HSPBAP1 (HSPB1 associated protein 1)
- HTD2 (hydroxyacyl-thioester dehydratase type 2)
- ICOSLG (inducible T cell costimulator ligand)
- IFI30 (IFI30 lysosomal thiol reductase)
- IFT70A (intraflagellar transport 70A)
- KCTD21 (potassium channel tetramerization domain containing 21)
- KCTD5 (potassium channel tetramerization domain containing 5)
- KIZ (kizuna centrosomal protein)
- LEPROTL1 (leptin receptor overlapping transcript like 1)
- LRP4 (LDL receptor related protein 4)
- LRRC49 (leucine rich repeat containing 49)
- LYPD3 (LY6/PLAUR domain containing 3)
- MANEA (mannosidase endo-alpha)
- MARCHF7 (membrane associated ring-CH-type finger 7)
- MIGA2 (mitoguardin 2)
- MRPL57 (mitochondrial ribosomal protein L57)
- MSH5 (mutS homolog 5)
- MTRF1L (mitochondrial translation release factor 1 like)
- MYPOP (Myb related transcription factor, partner of profilin)
- NAA38 (N-alpha-acetyltransferase 38, NatC auxiliary subunit)
- NECTIN1 (nectin cell adhesion molecule 1)
- NFE2L1 (NFE2 like bZIP transcription factor 1)
- NRM (nurim)
- NSUN3 (NOP2/Sun RNA methyltransferase 3)
- ONECUT2 (one cut homeobox 2)
- OSER1 (oxidative stress responsive serine rich 1)
- PIGG (phosphatidylinositol glycan anchor biosynthesis class G (EMM blood group))
- PIM1 (Pim-1 proto-oncogene, serine/threonine kinase)
- PIP5K1C (phosphatidylinositol-4-phosphate 5-kinase type 1 gamma)
- PPHLN1 (periphilin 1)
- PPP1R2B (PPP1R2 family member B)
- PPT2 (palmitoyl-protein thioesterase 2)
- PRAME (PRAME nuclear receptor transcriptional regulator)
- PRKX (protein kinase cAMP-dependent X-linked catalytic subunit)
- PRXL2C (peroxiredoxin like 2C)
- PSD3 (pleckstrin and Sec7 domain containing 3)
- RAB19 (RAB19, member RAS oncogene family)
- RASSF8 (Ras association domain family member 8)
- RETREG2 (reticulophagy regulator family member 2)
- RETSAT (retinol saturase)
- RFXAP (regulatory factor X associated protein)
- RIC1 (RIC1 partner of RAB6A GEF complex)
- RNF220 (ring finger protein 220)
- RTL6 (retrotransposon Gag like 6)
- RWDD2B (RWD domain containing 2B)
- RXRA (retinoid X receptor alpha)
- SATB1 (SATB homeobox 1)
- SBNO2 (strawberry notch homolog 2)
- SDR16C5 (short chain dehydrogenase/reductase family 16C member 5)
- SET (SET nuclear proto-oncogene)
- SETMAR (SET and mariner transposase domain methyltransferase)
- SEZ6L2 (seizure related 6 homolog like 2)
- SH3BGRL2 (SH3 domain binding glutamate rich protein like 2)
- SIGIRR (single Ig and TIR domain containing)
- SLC10A4 (solute carrier family 10 member 4)
- SLC25A37 (solute carrier family 25 member 37)
- SOX4 (SRY-box transcription factor 4)
- SRRD (SRR1 domain containing)
- STC2 (stanniocalcin 2)
- STEAP1 (STEAP family member 1)
- SZT2 (SZT2 subunit of KICSTOR complex)
- TCEAL8 (transcription elongation factor A like 8)
- TCP11L2 (t-complex 11 like 2)
- TEFM (transcription elongation factor, mitochondrial)
- TIGD2 (tigger transposable element derived 2)
- TIMP2 (TIMP metallopeptidase inhibitor 2)
- TM9SF3 (transmembrane 9 superfamily member 3)
- TOMM40L (translocase of outer mitochondrial membrane 40 like)
- TOR2A (torsin family 2 member A)
- TOR4A (torsin family 4 member A)
- TRAK2 (trafficking kinesin protein 2)
- TRMT2B (tRNA methyltransferase 2B)
- TTC3 (tetratricopeptide repeat domain 3)
- TXNDC16 (thioredoxin domain containing 16)
- UBE2G2 (ubiquitin conjugating enzyme E2 G2)
- UNC13D (unc-13 homolog D)
- WASHC3 (WASH complex subunit 3)
- WDR25 (WD repeat domain 25)
- XIRP2 (xin actin binding repeat containing 2)
- XPR1 (xenotropic and polytropic retrovirus receptor 1)
- YIF1A (Yip1 interacting factor homolog A, membrane trafficking protein)
- YPEL5 (yippee like 5)
- ZDHHC13 (zDHHC palmitoyltransferase 13)
- ZFAND2A (zinc finger AN1-type containing 2A)
- ZGRF1 (zinc finger GRF-type containing 1)
- ZNF251 (zinc finger protein 251)
- ZNF28 (zinc finger protein 28)
- ZNF417 (zinc finger protein 417)
- ZNF669 (zinc finger protein 669)
- ZNF805 (zinc finger protein 805)
- ZNF814 (zinc finger protein 814)

Down-regulated or lower (146):
- AKIRIN2 (akirin 2)
- ALK (ALK receptor tyrosine kinase)
- ALKBH5 (alkB homolog 5, RNA demethylase)
- AMOT (angiomotin)
- ANTXR1 (ANTXR cell adhesion molecule 1)
- AREL1 (apoptosis resistant E3 ubiquitin protein ligase 1)
- ARMC5 (armadillo repeat containing 5)
- ASTE1 (asteroid structure-specific endonuclease 1)
- ATP5F1D (ATP synthase F1 subunit delta)
- ATXN1L (ataxin 1 like)
- AZGP1 (alpha-2-glycoprotein 1, zinc-binding)
- BAK1 (BCL2 antagonist/killer 1)
- BAZ2B (bromodomain adjacent to zinc finger domain 2B)
- BCKDHB (branched chain keto acid dehydrogenase E1 subunit beta)
- BCL2L12 (BCL2 like 12)
- BCL9 (BCL9 transcription coactivator)
- BMP4 (bone morphogenetic protein 4)
- CA8 (carbonic anhydrase 8 (inactive))
- CAMTA2 (calmodulin binding transcription activator 2)
- CASKIN1 (CASK interacting protein 1)
- CDC42EP3 (CDC42 effector protein 3)
- CERCAM (cerebral endothelial cell adhesion molecule)
- CLN3 (CLN3 lysosomal/endosomal transmembrane protein, battenin)
- CNKSR1 (connector enhancer of kinase suppressor of Ras 1)
- CTHRC1 (collagen triple helix repeat containing 1)
- CYP4F22 (cytochrome P450 family 4 subfamily F member 22)
- DENND11 (DENN domain containing 11)
- DHRSX (dehydrogenase/reductase X-linked)
- DRC4 (dynein regulatory complex subunit 4)
- EDEM2 (ER degradation enhancing alpha-mannosidase like protein 2)
- EED (embryonic ectoderm development)
- EIF3C (eukaryotic translation initiation factor 3 subunit C)
- ENTR1 (endosome associated trafficking regulator 1)
- ERCC8 (ERCC excision repair 8, CSA ubiquitin ligase complex subunit)
- EVL (Enah/Vasp-like)
- EYS (EGF-like photoreceptor maintenance factor)
- FAM193B (family with sequence similarity 193 member B)
- FAM241A (family with sequence similarity 241 member A)
- FGFR1OP2 (FGFR1 oncogene partner 2)
- FKBP7 (FKBP prolyl isomerase 7)
- FKRP (fukutin related protein)
- FLAD1 (flavin adenine dinucleotide synthetase 1)
- FLNB (filamin B)
- FOXJ3 (forkhead box J3)
- FRMD5 (FERM domain containing 5)
- GID8 (GID complex subunit 8 homolog)
- GINM1 (glycosylated integral membrane protein 1)
- HDAC4 (histone deacetylase 4)
- HDAC8 (histone deacetylase 8)
- HEMK2 (HemK methyltransferase 2, ETF1 glutamine and histone H4 lysine)
- IER3IP1 (immediate early response 3 interacting protein 1)
- IL17RA (interleukin 17 receptor A)
- ITPKB (inositol-trisphosphate 3-kinase B)
- JPT1 (Jupiter microtubule associated homolog 1)
- KCNN4 (potassium calcium-activated channel subfamily N member 4)
- KLC1 (kinesin light chain 1)
- KLC3 (kinesin light chain 3)
- KLHDC10 (kelch domain containing 10)
- KSR1 (kinase suppressor of ras 1)
- LAPTM4A (lysosomal protein transmembrane 4 alpha)
- LIMCH1 (LIM and calponin homology domains 1)
- LRP10 (LDL receptor related protein 10)
- LSM11 (LSM11, U7 small nuclear RNA associated)
- LYPLA2 (lysophospholipase 2)
- MAP2K5 (mitogen-activated protein kinase kinase 5)
- MARCKS (myristoylated alanine rich protein kinase C substrate)
- MBP (myelin basic protein)
- MCL1 (MCL1 apoptosis regulator, BCL2 family member)
- MFHAS1 (multifunctional ROCO family signaling regulator 1)
- MGAT4B (alpha-1,3-mannosyl-glycoprotein 4-beta-N-acetylglucosaminyltransferase B)
- MIEN1 (migration and invasion enhancer 1)
- MSANTD2 (Myb/SANT DNA binding domain containing 2)
- MSMO1 (methylsterol monooxygenase 1)
- MSRB2 (methionine sulfoxide reductase B2)
- MYO15B (myosin XVB)
- NADK (NAD kinase)
- NDEL1 (nudE neurodevelopment protein 1 like 1)
- NFKBIL1 (NFKB inhibitor like 1)
- NHSL1 (NHS like 1)
- NPEPL1 (aminopeptidase like 1)
- OSTM1 (osteoclastogenesis associated transmembrane protein 1)
- OTULINL (OTU deubiquitinase with linear linkage specificity like)
- PAQR4 (progestin and adipoQ receptor family member 4)
- PDIA4 (protein disulfide isomerase family A member 4)
- PIEZO1 (piezo type mechanosensitive ion channel component 1 (Er blood group))
- PIGH (phosphatidylinositol glycan anchor biosynthesis class H)
- PMF1 (polyamine modulated factor 1)
- PON2 (paraoxonase 2)
- PPFIA3 (PPFI scaffold protein A3)
- PRDM2 (PR/SET domain 2)
- PRKCZ (protein kinase C zeta)
- PRMT6 (protein arginine methyltransferase 6)
- PSMB9 (proteasome 20S subunit beta 9)
- PTP4A2 (protein tyrosine phosphatase 4A2)
- RAB27B (RAB27B, member RAS oncogene family)
- RARS2 (arginyl-tRNA synthetase 2, mitochondrial)
- RFX2 (regulatory factor X2)
- RGS12 (regulator of G protein signaling 12)
- RHBDF2 (rhomboid 5 homolog 2)
- ROGDI (rogdi atypical leucine zipper)
- RUBCN (rubicon autophagy regulator)
- SCD (stearoyl-CoA desaturase)
- SCYL3 (SCY1 like pseudokinase 3)
- SHC4 (SHC adaptor protein 4)
- SLC38A12 (solute carrier family 38 member 12)
- SLC45A1 (solute carrier family 45 member 1)
- SLC66A2 (solute carrier family 66 member 2)
- SLC6A17 (solute carrier family 6 member 17)
- SLX4IP (SLX4 interacting protein)
- SMO (smoothened, frizzled class receptor)
- SNX21 (sorting nexin family member 21)
- SP4 (Sp4 transcription factor)
- SP6 (Sp6 transcription factor)
- STOML1 (stomatin like 1)
- TAB1 (TGF-beta activated kinase 1 (MAP3K7) binding protein 1)
- TACSTD2 (tumor associated calcium signal transducer 2)
- TCHP (trichoplein keratin filament binding)
- TFAP2E (transcription factor AP-2 epsilon)
- TICAM1 (TIR domain containing adaptor molecule 1)
- TIMM10 (translocase of inner mitochondrial membrane 10)
- TJP1 (tight junction protein 1)
- TMEM184C (transmembrane protein 184C)
- TMEM63A (transmembrane protein 63A)
- TNPO2 (transportin 2)
- TP53 (tumor protein p53)
- TPM4 (tropomyosin 4)
- TPST2 (tyrosylprotein sulfotransferase 2)
- TRAF3IP2 (TRAF3 interacting protein 2)
- TRIM2 (tripartite motif containing 2)
- TTYH3 (tweety family member 3)
- UBE2C (ubiquitin conjugating enzyme E2 C)
- USP20 (ubiquitin specific peptidase 20)
- USP37 (ubiquitin specific peptidase 37)
- ZBED2 (zinc finger BED-type containing 2)
- ZC3HAV1 (zinc finger CCCH-type containing, antiviral 1)
- ZDHHC2 (zDHHC palmitoyltransferase 2)
- ZFAT (zinc finger and AT-hook domain containing)
- ZFHX4 (zinc finger homeobox 4)
- ZMAT5 (zinc finger matrin-type 5)
- ZNF165 (zinc finger protein 165)
- ZNF184 (zinc finger protein 184)
- ZNF205 (zinc finger protein 205)
- ZNF414 (zinc finger protein 414)
- ZNF436 (zinc finger protein 436)
- ZNRF2 (zinc and ring finger 2)
- ZSWIM9 (zinc finger SWIM-type containing 9)
